CPC007 A375 24H-BRD-A06664848-10.0
Homo sapiens, Enrichr library LINCS L1000 Chem Pert

Set type: genes differentially expressed after treatment with a drug or compound
Resource: https://clue.io/

Up-regulated or higher (61):
ODAD2 CDKL3 NCR1 SLCO5A1 KLHL9 PTK2B MAP2K2 PLSCR2 CEP76 NBR1 PRKCI TBC1D1 PPP2R5D DRD1 NCR3 MT1G EDEM1 INTS9 CLDN15 HUS1 KAT7 MEIS3P1 ARHGDIA KIF20A CACYBP
ECEL1 ATP5F1D PGAM1 PRY ZNF821 KHDRBS3 ATP1B1 KLHL20 ALDH3A2 RBCK1 CYP2E1 RPS6KB1 ADH5 PHKA1 EIF1AX VCAN DDX28 P2RY2 CACNA1I SLC29A1 NR0B1 HTR5A ATP5MJ SLC27A3 HUNK
VEGFA ACSL5 FAM131B ZNF83 KDM3A NR0B2 CXCR5 MTMR7 RAD9A CA14 ZNF10

Down-regulated or lower (21):
ALDOA, LCN2, PPP1R17, POLD4, KCNF1, ADAP1, LHX1, CDC45, ARHGAP25, IL16, CHCHD7, ADA, NPEPL1, IGHM, CSF2RA, AP1M2, CTBP2, LILRB3, ATP6V0C, RAB11FIP2, ACSF2
